CPC012 MCF7 24H-BRD-K86110682-10.0
Homo sapiens, Enrichr library LINCS L1000 Chem Pert

Set type: genes differentially expressed after treatment with a drug or compound
Resource: https://clue.io/

Up-regulated or higher (26):
- STK10 (serine/threonine kinase 10)
- PPIA (peptidylprolyl isomerase A)
- RALGDS (ral guanine nucleotide dissociation stimulator)
- PRCP (prolylcarboxypeptidase)
- AMOT (angiomotin)
- CDC14A (cell division cycle 14A)
- DTL (denticleless E3 ubiquitin protein ligase adapter)
- GAPDH (glyceraldehyde-3-phosphate dehydrogenase)
- CD163 (CD163 molecule)
- C11orf71 (chromosome 11 open reading frame 71)
- SLC27A3 (solute carrier family 27 member 3)
- ASRGL1 (asparaginase and isoaspartyl peptidase 1)
- CCL25 (C-C motif chemokine ligand 25)
- SNCA (synuclein alpha)
- GYS1 (glycogen synthase 1)
- CYP2A7P1 (cytochrome P450 family 2 subfamily A member 7 pseudogene 1)
- ADH5 (alcohol dehydrogenase 5 (class III), chi polypeptide)
- FUBP1 (far upstream element binding protein 1)
- PPFIBP2 (PPFIB scaffold protein 2)
- TM4SF1 (transmembrane 4 L six family member 1)
- TAOK2 (TAO kinase 2)
- CD209 (CD209 molecule)
- INF2 (inverted formin 2)
- CYP2W1 (cytochrome P450 family 2 subfamily W member 1)
- SMNDC1 (survival motor neuron domain containing 1)
- RRP8 (ribosomal RNA processing 8)

Down-regulated or lower (17):
DIPK2B, CSPG4, BCL7A, LHX1, EED, NTRK2, PLEKHH3, ARMC9, TIMM17B, BEST2, CCR2, ATRX, CDV3, IARS2, EGFR, IFT122, ESRRA
